Organism: Homo sapiens
Source: Harmonizome dataset LINCS L1000 CMAP Signatures of Differentially Expressed Genes for Small Molecules
Set type: small molecule perturbation
Association: gene-small molecule associations by differential expression of gene following small molecule perturbation
Measurement: gene expression by L1000 assay

Increased expression (46):
TPSB2, BEX1, CELF2, SLC35G2, TUBB2B, ASNS, ENPP1, ASPN, RPL38, GPX3, DACT1, FST, RABGGTB, AREG, PHGDH, 1060P11.3, THBS2, MUC2, L1CAM, SOX9, THBS4, MGLL, AGR2, LRRC15, COMP,
S100P, SELENOP, CHAC1, STC2, MYC, DUSP4, TPSAB1, DDIT4, HLA-DPB1, AKAP12, CADM1, CPA3, SLC1A4, VSIG4, JAM2, QKI, TFAP2B, ASS1, VCAM1, AK4, CXCL12

Decreased expression (49):
ARID4B, BANK1, C3, CAV2, CDH1, CLCA2, CSTA, CTSH, DPP4, DTL, EIF4G1, FZD6, HS3ST1, IQGAP1, KRT14, KRT15, KRT6A, LAMP3, LGALS2, LTF, LYN, MAGEA3, MAGEA6, MECOM, MELK,
MSMB, MYBL1, NEK2, PBK, PERP, PRAME, REEP1, RRM2, SCN3A, SFRP1, SGK1, TACSTD2, TBC1D9, TMEM14A, TNFSF10, TOP2A, TPD52, TXNIP, TYMS, UBR7, VAMP8, WEE1, ZDHHC11, ZWINT

Set: BRD-K18749194_-666_MCF7_24.0_h_10.0_um
